# Omics Assisted N-Terminal Proteoform GSE103405 1

Organism: Homo sapiens
Source: Enrichr library RNAseq Automatic GEO Signatures Human
Set type: genes differentially expressed between conditions of a GEO RNA-seq study

Up-regulated or higher (250):
FAM174B, STAC, HOOK1, CBLB, CACNA2D3, CALHM4, PCDH7, FBN1, S100A16, GSN, GLIS3, AC093616.4, PHACTR2, DYSF, LRP4, RGL3, THRB, ITGAV, ADRA1A, ARHGAP23, JCAD, DPYSL3, SELENBP1, PROKR1, PROM1,
SH3BP5, EGR3, WIPF1, GNG11, LAMA4, TSPAN18, SEMA3C, SOX21, ZNF518B, DNAH1, DSEL, ENTREP1, COL18A1, NTN4, NEBL, LEFTY2, ERBB4, RAB30, HMCN1, PRDM6, COL1A1, ADAMTS7, GRIK2, ELAPOR2, PI15,
ABCA1, ITM2C, SIPA1L2, RHOD, OLFML3, AC145212.2, CYP1A1, NDST4, TMSB4X, MYOF, MEI4, SNCG, ADGRL2, CRABP2, FLI1, MMP2, IGSF10, FTL, NPNT, ARHGAP6, PHLDB2, IGFBP5, SH2D1A, SERPINE2, OBSCN,
LGALS12, CDK14, ATRNL1, COL3A1, CA8, ARHGAP42, JAM2, SYNM, GAB2, GAN, ELMO1, KCND3, COL24A1, ANKRD33B, CCND1, CNR1, CADPS2, LIMCH1, DCHS1, CHODL, SOX13, PLXND1, TOX, KLHL4, SLC6A6,
APOC1, HS3ST5, PRKCA, RBMS3, SFRP1, GFRA1, CEMIP2, COL7A1, VEGFC, DSE, SLC8A1, TCIM, NTN1, LEPR, ZNF805, ADGRL3, TMEM47, PPP2R2B, PCDHAC2, HCK, CTNND2, GPRIN3, PHLDA2, GLCCI1, FLG,
SPOCK2, CALCR, ZNF608, SNCAIP, COL11A1, PRICKLE1, CHMP4C, NRP2, JAG1, PDGFB, DUSP10, LTBP1, TRIM71, TENM3, TGFB2, PHLDA1, TENT5A, USP9X, SPRED1, FBXO17, KRT8, ELF1, FYN, TRPC1, COL5A2,
GSDMD, ANKRD50, CILP, PAG1, SHC2, SH3PXD2A, PPL, CAMK2D, FLT1, LAMB1, NES, ITGB8, HRK, CHI3L2, AHR, FRMD4B, LIN28A, NRIP1, PLCB1, GPC4, PDP1, RGMB, SORL1, SAMD5, ADGRG6,
MTCL1, MYOM1, LRIG1, PDE4B, TES, ALCAM, BCHE, AHNAK2, AK4, TTN, POSTN, TMTC1, EGFL6, NCEH1, CD44, RAB3IP, LUZP2, BOK, ST3GAL1, PRTG, DMGDH, ELL2, PDGFC, POPDC1, LRATD2,
KIF5A, RNF217, MAF, LOXL2, SLC12A2, CALHM5, CTCFL, S100A4, ARFGEF3, JMY, MYO1D, PDGFD, ANGPTL2, IRS1, SVIL, PRSS12, SYT6, RBM20, ARL15, CYP1B1, GREB1, PCDH11X, SPSB4, S100A6, ZDBF2,
EGFR, AEBP1, NR6A1, NID2, FZD7, THBS1, VLDLR, MAP1LC3C, APOE, EYA1, EPHA7, SYTL2, ZNF483, AFAP1L2, TRABD2A, MPDZ, GLI3, PROX1, F3, ERRFI1, MEDAG, COL9A3, PLEKHH2, VCAN, ATXN1

Down-regulated or lower (250):
AC090498.1, ACAT2, ACSS1, AGGF1, AIMP2, ALX4, APEX1, APH1B, ARHGAP18, ASB13, ASF1B, ATAD1, ATF4, ATL1, ATP10D, ATP8A2, BCL11B, BEX5, BMP2, BMP7, C1R, CACNG7, CALR, CAMKV, CCNE2,
CD70, CDC6, CHD2, CHRDL1, CHST15, CKMT1A, CKMT1B, CLEC2B, CNTN1, COQ2, CPE, CPT1A, CREB3L4, CRELD2, CRMP1, CYP4V2, CYP51A1, DCLK1, DDN, DDX1, DHCR24, DIRAS1, DIXDC1, DPYSL5, DYNC2H1,
DYNC2I2, EYA4, FADS1, FADS2, FAIM, FAM111A, FAM111B, FASTKD2, FDPS, FEN1, FERMT1, FOXA1, FOXN4, FOXP1, GAA, GABRA5, GAPDH, GBA1, GDAP1, GPRIN1, GRIA2, GSTA4, GUCY1A1, H1-2, H1-3,
H2AC11, H2AC12, H2AC15, H2AC17, H2AC18, H2AC20, H2AC21, H2AC4, H2AC6, H2AC7, H2AC8, H2AZ1, H2BC10, H2BC11, H2BC12, H2BC12L, H2BC15, H2BC17, H2BC18, H2BC21, H2BC26, H2BC4, H2BC5, H2BC7, H2BC8,
H3C1, H3C10, H3C13, H3C14, H3C15, H3C2, H3C4, H3C8, H4C1, H4C11, H4C14, H4C15, H4C16, H4C2, H4C3, H4C4, H4C5, H4C8, H4C9, HLA-B, HMGB3, HMGCR, HMGCS1, HMGN2, HMGN5,
HMMR, HNRNPH2, HOXA13, HPGD, HSD17B7, HSPE1, IFI16, IFT74, IFT88, IGFBPL1, INSIG1, ITM2A, ITPRIPL1, KCND2, KCNK2, KCNQ2, KCTD12, KIAA0408, KIAA1143, KLHL13, LAYN, LDB2, LDHA, LMO3, LPCAT1,
LRATD1, LRRC40, MAEA, MALRD1, MANF, MATK, MCM2, METAP1, MICAL2, MLH1, MMAB, MMD, MOBP, MRPL1, MRPL15, MT1E, MT2A, MTCL3, MTHFD1, MUTYH, MVK, MYO5C, NABP2, NALF2, NEXMIF,
NMI, NR5A2, NSDHL, NSG1, NUDCD2, NUDT7, OGDHL, OSR1, PAPSS2, PCNA, PDZD4, PGM5, PLAAT5, PLP2, PODXL2, POP1, POU3F3, PRKAR1B, PRLR, PTEN, PTMA, PTPN3, RBM3, RCC1, RELN,
RETSAT, RIMKLA, RIMS4, RORA, RP1-34B20.21, RP11-673C5.1, RPL22L1, RWDD2B, SCAMP5, SCN9A, SEC11C, SEMA3A, SH3GL3, SHISAL1, SKA2, SLC17A9, SLC1A3, SLC38A5, SLC43A3, SLC7A3, SLFN11, SMC2, SOAT1, SPDL1, SQLE,
SRBD1, ST18, STAG1, STEAP2, STK36, STMN1, STMN3, STX18, SUMF2, SUSD5, TAL1, TASOR, TCEAL1, TCEAL8, TCEAL9, TEX15, THBS2, TMEM107, TNMD, TTC3P1, TTLL12, TULP3, UBTF, UHRF1, XK

Study: GSE103405
